SRPIN-340
Homo sapiens, Enrichr library LINCS L1000 Chem Pert Consensus Sigs

Set type: genes differentially expressed after treatment with a drug or compound
Resource: https://maayanlab.cloud/sigcom-lincs/#/Download

Up-regulated or higher (244):
ACSL4, ACYP2, ADPRM, ALCAM, ANKRD49, ANXA1, AP1S2, AP4S1, APOBEC3A, APOBEC3B, AQP9, ARF4, ATP6V1B2, ATP6V1D, BBS10, BCAT1, BCL2A1, BET1, BEX3, BGN, C5AR1, CADPS2, CALCRL, CARMIL1, CASP2,
CCPG1, CCR1, CD36, CD40, CD52, CD59, CD74, CD86, CDK14, CDO1, CGRRF1, CLEC2B, CLEC4A, CLEC7A, CLIC2, CLNS1A, CLU, CNOT4, COMMD10, COMMD8, COPS7A, CPQ, CREG1, CRIPT, CSF2RB,
CSTA, CTH, CX3CR1, CXCL10, CYB5A, CYB5R4, CYTIP, DAD1, DAZAP2, DCXR, DEPP1, DHRS2, DIPK1A, DKK1, DMAC2L, DMD, DNAJB9, DOCK4, DOK5, DPYD, EAPP, EDNRB, EMP2, EMX2, ENPP4,
ESR1, ETNK1, ETNPPL, EVI2A, EVI5, FCGR3B, FCN1, FKBP11, FPGT, FPR1, FPR2, GASK1B, GATM, GCA, GDE1, GGH, GIMAP4, GJA1, GK, GOLT1B, GPR137B, GSTO1, GYG1, HIPK3, HLA-DRA,
HLA-DRB1, HNMT, HSD11B1, HSDL2, HTR2B, HTRA1, IFI27, IFI44, IFITM3, IFRD2, IL15, IL1R2, ITGA4, ITGAE, KCNJ2, KDELR3, KLF9, KLHL2, KRT13, KRT5, KRT6A, LAMP3, LDB2, LECT2, LEPROT,
LPAR6, LRIF1, LY96, LYRM2, M6PR, MAGT1, MAL, MAT2B, MCTP1, MDFIC, MECOM, MED21, MERTK, MLF2, MOCS2, MREG, MRPL13, MSMB, MYBPC1, NAP1L3, NAT1, NCF2, NDFIP1, NDP, NECAP1,
NEDD9, NOX4, NPC2, NPL, NPM1, NR1D2, NR3C1, NRGN, ORC5, P4HTM, PAH, PAPSS2, PCK1, PDE4B, PEA15, PEX2, PKIA, PLAT, PLCB1, PLEK, PLP1, PLPPR1, PLXNC1, POLE3, PPP2R3C,
PRPF4, PRR16, PSMA6, PTBP3, PYROXD1, QKI, RAPGEF4, REEP5, RGS4, RIPOR2, RNF13, ROBO1, RP2, RPA3, RPRD1A, S100A2, SAR1B, SDC2, SEC24D, SELENOT, SELL, SERPINA1, SGK1, SGMS1, SLC25A46,
SLC2A5, SLC31A1, SLC38A6, SLC39A9, SNTB1, SORL1, SPATS2, SRGN, SSR1, ST3GAL6, STAM2, STEAP1, STK10, STXBP2, SUMO3, TAF7, TAGLN2, TCEAL1, TCEAL9, TCTA, TDO2, TFEC, TFR2, THAP1, THBS1,
TIMM22, TLR1, TLR4, TM6SF1, TMEM14A, TMEM14B, TMEM47, TOGARAM1, TRAPPC13, TREM1, TSPAN6, TTC33, TXNDC9, TXNIP, VNN2, YIPF5, ZBED8, ZEB2, ZNF226

Down-regulated or lower (248):
PLCB4, C1S, E2F2, HSPB8, KANK2, COL14A1, SSBP2, CRYBG1, PIM1, PCNA, MLXIP, G0S2, FAM168B, DEGS1, RPIA, KCNK3, CHRDL1, QPRT, DDX3Y, PIP, TLE1, DPYSL2, UPF3A, OGA, CP,
GOLGA8A, MAGEA3, CNN1, OLFM4, DES, SMTN, CFDP1, LAMP1, MYLK, LAD1, PDZK1IP1, NCOA6, DPYSL3, GAL, CEACAM5, EPCAM, HNRNPA3, AGBL5, FBLN1, HIRA, KDM5D, VTCN1, JUP, TYMS, TLE2,
GCNT3, ACTG2, MICAL1, DMBT1, DCHS1, SFRP4, CES1, PRSS3, RNF24, CDA, RPS4Y1, ARHGAP17, MMP7, PYGB, BLM, ANKRD11, ZNF532, SCAND1, C1R, PHF10, MAGEA6, EXOC7, MYH11, ZDHHC11, CDH17,
CRMP1, KIF14, COL4A6, TES, CDC20, PCOLCE, SCPEP1, NINL, CRABP1, LIF, CLEC3B, LMO3, RND3, SEMA3C, ZNF586, DTX4, ZMYND8, CSNK2A1, VPS16, DSTN, ADCY1, TENT5A, LTBP3, STEAP3, PRG2,
ACTA2, FGFR1, PPP1R1A, SAFB, AOC3, TMEM158, MAP7, MGLL, C1QTNF1, EMILIN1, COL9A2, CDKN2C, FBLN2, SYNM, RNF144A, AZGP1, EPB41L2, STK39, INTS1, MPRIP, SLPI, ZBTB16, PLAAT3, ESF1, KRT19,
PLAGL2, ITPR3, ANK2, SNRNP200, RBPMS, CCL21, AKR1B10, LRRFIP1, MGP, SUSD6, C3, WSB1, SCD, PROM1, TNXB, HOMER1, SFRP1, MKI67, ADD3, GALNT7, AP2A2, MFAP4, CHGB, NLRP2, NT5E,
PIM2, CAV1, TGM2, ESRP1, SLC4A3, IGF1, SLC24A3, EIF5B, CHD7, MYBL2, MXRA5, RBM38, HSPA6, COL15A1, CEACAM6, DGKD, FUBP1, PNMA1, FCGBP, PFKFB3, FSTL1, CRISP3, SPINT1, FEZ1, TFPI2,
RBM26, AKAP12, SOD2, CEP250, PLA2G2A, RBM34, DUSP5, KDM3A, ADCY9, SPAG5, COCH, CDH1, CIZ1, INAVA, PLXNB2, DNAJB2, STIP1, TTC39A, GPX3, IGFBP5, MAP4K4, KLC1, EIF1AY, CKB, FOSB,
AEBP1, PTP4A3, COL6A2, FAM50A, ITM2C, GRK5, CXCL13, WEE1, MAOA, SNAP25, BIK, ITGA7, RARRES1, SLC38A1, TSPAN4, NASP, NBPF10, ARTN, STX1A, DLD, PNN, SCD5, CASP10, MYB, GNA11,
CBX1, DDR2, EPX, PAN2, COL1A2, MCM7, BPI, MALL, AQP1, GLA, MS4A3, CHD4, LMOD1, TAGLN, TNS1, RRM1, APOD, GLG1, CHERP, IGF2BP3, RFX5, NHERF1, IDH3B
